# CPC014 VCAP 24H-BRD-K32836707-10.0

Organism: Homo sapiens
Source: Enrichr library LINCS L1000 Chem Pert
Set type: genes differentially expressed after treatment with a drug or compound
Resource: https://clue.io/

Up-regulated or higher (37):
HDC, RENBP, ARHGAP28, HUS1, UBR5, APOE, NOX4, TALDO1, HTR5A, AGPAT4, AASS, JPT2, GFUS, XBP1, KLHL20, CA14, CUL4A, CDKN2D, PKIG, CALU, XK, IQGAP1, RBCK1, PDE4DIP, P2RY2,
AKT1, CASKIN2, RPAP1, P2RY14, C2CD5, CCDC22, TANC2, ZNF512B, CACNG4, BMP15, IDH3A, TPI1

Down-regulated or lower (41):
ABHD2, ABL1, APOBR, APOE, ARID4A, ATP9A, ATXN7L1, BAD, BUB1, CALML5, CAPNS1, CD24, CD33, CDC14B, CDC42, CPNE1, CR2, DAXX, DFFA, DKC1, DNAJB5, DPY19L2P2, DSG2, EML3, EXTL1,
GPR25, GRB14, HGF, HMBS, HNRNPH2, LINC01565, ME2, MYL9, NAXD, NRCAM, OXCT1, PIK3R3, TENT4A, TMPO, VIPAS39, VPS72
